Gene list: BRD-K99818283_PIK-90_A549_6.0_h_10.0_um
Species: Homo sapiens
Database: Harmonizome dataset LINCS L1000 CMAP Signatures of Differentially Expressed Genes for Small Molecules
Set type: small molecule perturbation
Association: gene-small molecule associations by differential expression of gene following small molecule perturbation
Measurement: gene expression by L1000 assay

Increased expression (47):
- 1060P11.3
- AGR2 (anterior gradient 2, protein disulphide isomerase family member)
- ANKRD36B (ankyrin repeat domain 36B)
- AZGP1 (alpha-2-glycoprotein 1, zinc-binding)
- BNIP3L (BCL2 interacting protein 3 like)
- CCNG2 (cyclin G2)
- CDK19 (cyclin dependent kinase 19)
- CDKN1B (cyclin dependent kinase inhibitor 1B)
- CES1 (carboxylesterase 1)
- CITED2 (Cbp/p300 interacting transactivator with ED-rich tail 2)
- CRIP1 (cysteine rich protein 1)
- CSGALNACT1 (chondroitin sulfate N-acetylgalactosaminyltransferase 1)
- CST3 (cystatin C)
- CTDSP2 (CTD small phosphatase 2)
- CYFIP2 (cytoplasmic FMR1 interacting protein 2)
- CYP2B7P (cytochrome P450 family 2 subfamily B member 7, pseudogene)
- DAPK1 (death associated protein kinase 1)
- DEPTOR (DEP domain containing MTOR interacting protein)
- DUSP4 (dual specificity phosphatase 4)
- DUSP6 (dual specificity phosphatase 6)
- GPX4 (glutathione peroxidase 4)
- GRN (granulin precursor)
- H1-0 (H1.0 linker histone)
- HBP1 (HMG-box transcription factor 1)
- HEY2 (hes related family bHLH transcription factor with YRPW motif 2)
- HLA-DQA1 (major histocompatibility complex, class II, DQ alpha 1)
- HSD17B11 (hydroxysteroid 17-beta dehydrogenase 11)
- ID4 (inhibitor of DNA binding 4)
- IGF1R (insulin like growth factor 1 receptor)
- IRS1 (insulin receptor substrate 1)
- KLHDC2 (kelch domain containing 2)
- N4BP2L1 (NEDD4 binding protein 2 like 1)
- NT5E (5'-nucleotidase ecto)
- OPN3 (opsin 3)
- OXTR (oxytocin receptor)
- P2RY14 (purinergic receptor P2Y14)
- PBXIP1 (PBX homeobox interacting protein 1)
- PDCD4 (programmed cell death 4)
- PLAAT3 (phospholipase A and acyltransferase 3)
- PLS3 (plastin 3)
- PNMA2 (PNMA family member 2)
- PNRC1 (proline rich nuclear receptor coactivator 1)
- RNASE4 (ribonuclease A family member 4)
- SELL (selectin L)
- SULT1A1 (sulfotransferase family 1A member 1)
- TFPI (tissue factor pathway inhibitor)
- TXNIP (thioredoxin interacting protein)

Decreased expression (29):
CALML3, CCL2, CLCA1, CXADR, CXCL1, CXCL14, CXCL2, CXCL8, DSG3, ENC1, FOSL1, FOXF1, FRZB, HES1, HSPA8, HSPB8, IGKV1-5, LTF, MAP7, MMP12, ODC1, PCSK1, PLA2G2A, PSMD12, PTX3,
RRS1, SPON1, TFRC, TMEM158
